Organism: Mus musculus
Source: Enrichr library RNA-Seq Disease Gene and Drug Signatures from GEO
Set type: genes differentially expressed between conditions of a GEO RNA-seq study
Resource: http://www.ncbi.nlm.nih.gov/geo/

Up-regulated or higher (498):
Zfta, Khdc4, Abcc5, Abl1, Abr, AC152063, Acan, Acin1, Actb, Actg1, Adamts10, Adcy6, Agrn, Akap8, Alpl, Anapc1, Anapc5, Ankrd10, Ankrd11, Ankrd52, Aplp2, App, Araf, Arglu1, Arhgef1,
Arhgef17, Arhgef25, Arhgef40, Arid1a, Atf5, Atf7ip, Atn1, Atp11a, Atp1a1, Atrx, Atxn2l, Auts2, Bag6, BC005537, Bcl7a, Bcl9, Bclaf1, Bmp1, Bpifa1, Brd2, Brd3, Brpf3, Brwd1, Calm1, Calr,
Caprin1, Cbr2, Cbx1, Ccar1, Ccnd2, Ccnl1, Ccnl2, Ccnt2, Ccp110, Cdk4, Celf1, Celf3, Cep250, Chd3, Chd4, Chd6, Cic, Clk1, Clk4, Clmn, Clstn1, Cmtm4, Cnmd, Cnot1, Col11a1,
Col11a2, Col16a1, Col1a1, Col1a2, Col22a1, Col24a1, Col27a1, Col2a1, Col5a2, Col6a3, Col9a1, Col9a2, Col9a3, Copa, Copg1, Cpsf6, Cpsf7, Csnk1d, Csnk2a1, Ctnnb1, Cul7, Cxcl12, Cyp2f2, Nopchap1, Dab2,
Dazap1, Dbn1, Dchs1, Dctn1, Ddb1, Ddi2, Ddr2, Ddx17, Ddx39b, Ddx3x, Ddx5, Ddx6, Dhx15, Dhx9, Dicer1, Dido1, Dmp1, Dock7, Dot1l, Dpysl5, Dtx3, Dusp11, Dync1h1, Dynll2, Dynlt1c,
Ebf2, Ebf3, Ehf, Ehmt2, Eif2s3x, Eif3a, Eif4a2, Eif4g1, Eif4g2, Eif4g3, Eif4h, Eif5, Elavl3, Eml4, Enah, Entr1, Epb41, Epcam, Epha3, Etnk1, Ewsr1, Fam120a, Fam193b, Fasn, Fat1,
Fat4, Fbn1, Fbn2, Fgfr3, Fkbp10, Flna, Flrt2, Fn1, Fnbp1l, Fnbp4, Fndc3a, Foxj1, Frem1, Fstl5, Fubp1, Fus, G3bp1, Ganab, Gata2, Gdi1, Gigyf1, Glyr1, Gm12918, Gm21092, Gm26992,
Gm42927, Gm45234, Gm7336, Gm8113, Golgb1, Gpc2, Gpc3, Gpc6, Gprasp1, Grb10, Gsn, Gstm1, Gtf2i, Guf1, Hcfc1, Hdlbp, Hjurp, H13, Hmcn1, Hmgn2, Hnrnpa1, Hnrnpa2b1, Hnrnpa3, Hnrnpdl, Hnrnph1,
Hnrnpk, Hnrnpl, Hnrnpr, Hnrnpu, Homer2, Hp1bp3, Hsp90aa1, Hspa5, Hspa8, Hspg2, Huwe1, Ibsp, Igf1r, Igfbp5, Igsf9, Inppl1, Ints6l, Ip6k2, Iqgap1, Ist1, Itga10, Ivns1abp, Kdm5c, Kdm6a, Khsrp,
Kmt2d, Kpnb1, Krit1, Krt8, Lamb2, Ldb1, Ldhb, Leng8, Lgi2, Lhx2, Lmo4, Lpp, Lrch3, Lrp1, Lrrc45, Lrrc59, Ltbp3, Luc7l, Luc7l2, Luc7l3, Macf1, Macroh2a1, Maged1, Map1b, Mapk8ip3,
Marcksl1, Mat2a, Matn1, Matn4, Mbd6, Mbnl1, Mbtps1, Mdk, Mdm4, Med12, Meis2, Mex3a, Midn, Mki67, Mllt6, Mme, Mmp9, Morf4l2, Msi1, Msi2, mt-Nd4, mt-Nd5, Mta2, Pwwp3a, Mxd4,
Mybbp1a, Mycl, Myh14, Myh9, Mylk, Nasp, Nav1, Ncam1, Ncapd2, Nedd4, Neo1, Nfat5, Nfatc4, Nfix, Nisch, Nktr, Nlgn2, Nono, Nop56, Notch2, Nrbp2, Nrep, Nrp2, Nsmf, Numa1,
Nvl, Nxf1, Obsl1, Oga, Ogt, Olfm5, Otud4, P3h3, Pabpn1, Papola, Parva, Pax9, Paxbp1, Pbx1, Pcm1, Pcnx3, Pdgfra, Pds5a, Peg3, Plagl1, Plec, Plxnb1, Plxnb2, Plxnd1, Pnisr,
Pnn, Pogz, Polr2a, Ppp1r9a, Prpf4b, Prpf38b, Prpf39, Prpf8, Prrc2a, Prrc2b, Prrc2c, Prrx1, Psap, Psip1, Ptbp1, Ptov1, Ptprd, Ptprf, Ptprs, Raver1, Rbbp6, Rbfox2, Rbm25, Rbm26, Rbm33,
Rbm39, Rbm4b, Rbm5, Rbmx, Rcc2, Rcor1, Rnf38, Rpl10a, Rps12, Rps26, Rsrp1, Safb, Safb2, Sbk1, Scaf1, Scai, Scarf2, Scrib, Scube1, Scube3, Sec31a, Sec61a1, Setd2, Setdb1, Sf1,
Sf3b1, Sf3b2, Sfpq, Sfrp1, Sfrp2, Sgms2, Shank1, Sim2, Slc22a17, Slc25a3, Slc25a36, Slc38a2, Slit2, Smad5, Smarca4, Smarcc1, Smarcc2, Smarcd2, Smchd1, Smpd3, Sned1, Snrnp70, Son, Sorbs2, Sox11,
Sp7, Spaca6, Spp1, Srcap, Srek1, Srrm1, Srrm2, Srrt, Srsf1, Srsf10, Srsf11, Srsf2, Srsf3, Srsf4, Srsf5, Srsf6, Srsf7, Stk38, Stx5a, Sulf1, Supt20, Susd5, Synpo, Taok2, Tardbp,
Tbx2, Tcf12, Tcf25, Tcf3, Tead1, Tex15, Tgfbr1, Thrap3, Tia1, Tial1, Tle2, Tln1, Tmbim6, Tmem181a, Tmem214, Tmem72, Tnrc6a, Tns2, Top2a, Tpm3, Tpr, Tra2a, Trim28, Trim35, Trim44,
Trim66, Trp53bp1, Trpm7, Trrap, Tsc22d1, Ttc14, Ttyh3, Tubb5, Txlna, Txnip, U2af2, Ubap2, Ubap2l, Ubb, Ubc, Ube2i, Ubn2, Ubp1, Ucp2, Upf1, Usp10, Usp19, Usp48, Usp7, Vcan,
Vcp, Wdr26, Wdr6, Wsb1, Wwp2, Xpo1, Yeats2, Ythdc1, Zc3h11a, Zc3h7a, Zfc3h1, Zfp207, Zfp512b, Zfp664, Zkscan3, Zmiz1, Zmynd11, Zmynd8, Zfp740, Znrf1, Zranb2, Zscan26, Zswim8

Down-regulated or lower (496):
Acta2, Actc1, Actr2, Agtr2, Ahcy, Ak4, Akap12, Aldoa, Alkbh5, Angptl1, Anp32a, Anp32b, Anxa2, Anxa6, Apcdd1, Apod, Arf6, Arrdc3, Aspn, Asprv1, Atp5f1b, Atp5mc3, Atp5me, Atrnl1, B2m,
Basp1, BC100530, Bend5, Bgn, Bhlhe40, Bmpr2, Bnip3, Bnip3l, Bpnt2, Bsg, Btf3, Btg1, Calm2, Calm4, Calml3, Calu, Cask, Cav1, Cavin1, Cbx3, Ccdc3, Ccnd1, Ccng1, Cct5, Cd24a,
Cd34, Cd44, Cd9, Cdkn1c, Cdon, Cebpa, Cfdp1, Cfl1, Chmp2b, Cldn1, Cma1, Cnbp, Col10a1, Col12a1, Col14a1, Col26a1, Col3a1, Col4a1, Col4a2, Col5a1, Col6a1, Col6a2, Col6a6, Col8a2, Cox7a2l,
Coxfa4l2, Cpa3, Cped1, Csrp1, Cst3, Ctsd, Ctsl, Cxcl14, Cyp26b1, Cyp51, Dbi, Dclk1, Dcn, Ddit4, Ddx3y, Des, Dkk2, Dlk1, Dmkn, Dpt, Dsc1, Dsc3, Dsg1a, Dsp, Dst,
Dstn, Edil3, Eef1a1, Eef1b2, Eef1g, Eef2, Egfl6, Egln1, Egln3, Ehd2, Eid1, Eif2s3y, Eif3e, Eif4b, Eln, Elovl4, Emp1, Emp2, Eng, Eno1, Erdr1x, Evpl, F13a1, Fabp5, Fabp7,
Fam162a, Fbln1, Fbln5, Fgf13, Fibin, Fkbp1a, Fkbp9, Flt1, Fosl2, Fstl1, Gap43, Gapdh, Gas1, Gatad1, Gdf10, Gdi2, Gfra1, Gfra2, Ggta1, Gja1, Glipr2, Gltp, Csnk2a1-ps3, Gm10123, Gm10163,
Gm10275, Gm10288, Gm10443, Atp6-ps, Gm12895, Gm12896, Gm13835, Gm15500, Gm15501, GM15662, Rpl35rt, Gm4332, Gm5641, Rps7-ps3, Gm7536, Gng12, Grip2, H1f0, H3f3b, Hba-a1, Hba-a2, Hbb-bs, Hbb-bt, Hdc, Higd1a,
Hk2, Hmgb1, Hmgcs1, Hspa12a, Hspb1, Htra1, Idi1, Igf2, Igfbp2, Igfbp3, Igsf10, Igsf3, Irf2bp2, Irx2, Islr2, Itga4, Itga9, Itgb1, Itgb5, Itm2a, Itm2b, Kctd12, Kdm5d, Kif1a, Kif1b,
Kif5a, Klf6, Krt1, Krt10, Krt13, Krt14, Krt15, Krt17, Krt25, Krt4, Krt5, Krt6a, Krt71, Krt77, Krt79, Krtdap, Lama4, Laptm4a, Lars2, Ldha, Lef1, Lgals1, Lgals7, Lgalsl, Lhfpl2,
Limch1, Lmna, Loricrin, Lox, Lpar4, Lrig1, Lrp6, Lrrn1, Lum, Mal, Mapt, Marcks, Matn2, Mef2c, Megf6, Mest, Mfap2, Mfap4, Mgat2, Mgp, Mib1, Mid1, Mif, Mlf2, Mmp2,
Mrfap1, mt-Atp6, mt-Atp8, mt-Co1, mt-Co2, mt-Co3, mt-Cytb, mt-Nd1, mt-Nd2, Mtch1, Myh3, Mylpf, Myl6, Naca, Ndrg1, Nefl, Nefm, Nes, Net1, Ngfr, Nid1, Nme2, Nnat, Noct, Npm1,
Nrarp, Odc1, Ogn, Olfm1, Olfml2a, P2rx3, P4ha1, Pabpc1, Pank3, Pappa2, Pdha1, Pdk1, Pecam1, Penk, Perp, Pfdn5, Pfkfb3, Pfkl, Pfkp, Pgam1, Pgk1, Gpi1, Pirt, Pkm, Pkp1,
Pkp3, Pla2g2f, Plod1, Plpp3, Pls3, Plxna2, Plxna4, Pmp22, Postn, Pou3f3, Ppia, Ppl, Ppp1r2, Prelid1, Prph, Prss35, Psmd9, Ptgfrn, Ptma, Ptn, Purb, Qki, Rab18, Rab2a, Rack1,
Rasl11b, Rbms3, Rcn1, Reep5, Ret, Rgs5, Rgs7bp, Rnd3, Robo2, RP23-402O17, Rpl10, Rpl10a-ps1, Rpl11, Rpl13, Rpl13a, Rpl15-ps3, Rpl17, Rpl18, Rpl21, Rpl22, Rpl22l1, Rpl23, Rpl24, Rpl26, Rpl28-ps1,
Rpl3, Rpl30, Rpl31, Rpl32, Rpl34, Rpl35a, Rpl36a, Rpl36al, Rpl37a, Rpl39, Rpl4, Rpl41, Rpl7, Rpl8, Rpl9, Rplp0, Rps10, Rps11, Rps12-ps3, Rps14, Rps15a, Rps16, Rps17, Rps18, Rps19,
Rps2, Rps20, Rps21, Rps23, Rps23-ps1, Rps24, Rps25, Rps27, Rps27a, Rps28, Rps3, Rps3a1, Rps4x, Rps5, Rps6-ps4, Rps7, Rps8, Rps9, Rpsa, Rtl3, Rtn4, Rxra, Ryk, S100a10, S100a14,
S100a16, S100a6, S1pr3, Sbsn, Scd2, Sema3c, Serbp1, Sertad4, Sfn, Sgpp1, Sh3bgrl, Sh3pxd2a, Shisa3, Slc16a1, Slc16a3, Slc25a4, Slc2a1, Slc2a3, Slc38a4, Slc38a6, Smoc2, Sncg, Snrpd2, Snrpn, Sostdc1,
Sparc, Sparcl1, Spock2, Sptbn1, Sptssa, Srebf2, Srp54a, Srp54b, Ssr3, Stim2, Sub1, Sumo2, Tacstd2, Tbx15, Tbx18, Tceal9, Tcf4, Tcf7l1, Tchh, Tenm3, Tfap2b, Tgfbr3, Thbs1, Thbs2, Thra,
Thsd4, Timp3, Tln2, Tm9sf3, Tmed9, Tmeff1, Tmem123, Tmem132c, Tmsb4x, Tmtc1, Tnfrsf19, Tpi1, Tpm4, Tpt1, Trim29, Trp63, Trps1, Tspan9, Tuba1a, Tuba1b, Tubb2a, Tubb6, Twist1, Twist2, Txndc17,
Txndc5, Uba52, Ube3a, Uqcrc2, Utrn, Uty, Vapa, Vat1, Vdac1, Vgll3, Vim, Vps35, Wnt5a, Wsb2, Wwtr1, Ybx1, Ybx3, Ywhah, Zeb2, Zfp36l2, Zic1

Gene set: TGFB3 Palatal shelves E15.5 knockout GSE45568
Study: GSE45568
